Organism: Homo sapiens
Source: Harmonizome dataset CMAP Signatures of Differentially Expressed Genes for Small Molecules
Set type: small molecule perturbation
Association: gene-small molecule associations by differential expression of gene following small molecule perturbation
Measurement: gene expression by microarray

Increased expression (98):
- CRISP2 (cysteine rich secretory protein 2)
- MMP25 (matrix metallopeptidase 25)
- NPY6RP (neuropeptide Y receptor Y6, pseudogene)
- ACTN3 (actinin alpha 3)
- FLT3LG (fms related receptor tyrosine kinase 3 ligand)
- AURKC (aurora kinase C)
- BCL3 (BCL3 transcription coactivator)
- NIBAN1 (niban apoptosis regulator 1)
- RGS7 (regulator of G protein signaling 7)
- OXCT2 (3-oxoacid CoA-transferase 2)
- SSX3 (SSX family member 3)
- INPP5J (inositol polyphosphate-5-phosphatase J)
- CYP2C9 (cytochrome P450 family 2 subfamily C member 9)
- AP1S1 (adaptor related protein complex 1 subunit sigma 1)
- KCTD14 (potassium channel tetramerization domain containing 14)
- DRD2 (dopamine receptor D2)
- HLA-DPA1 (major histocompatibility complex, class II, DP alpha 1)
- TRIM2 (tripartite motif containing 2)
- TASL (TLR adaptor interacting with endolysosomal SLC15A4)
- SSX1 (SSX family member 1)
- TNKS (tankyrase)
- GATA3 (GATA binding protein 3)
- LINC00115 (long independently transcribed non-coding RNA 115)
- NEK9 (NIMA related kinase 9)
- ANK2 (ankyrin 2)
- A4GALT (alpha 1,4-galactosyltransferase (P1PK blood group))
- HNF1B (HNF1 homeobox B)
- CTNNA1 (catenin alpha 1)
- SIGLEC8 (sialic acid binding Ig like lectin 8)
- DMP1 (dentin matrix acidic phosphoprotein 1)
- NIPAL2 (NIPA like domain containing 2)
- DIAPH2-AS1 (DIAPH2 antisense RNA 1)
- MAGEA8 (MAGE family member A8)
- CACNG1 (calcium voltage-gated channel auxiliary subunit gamma 1)
- SPPL2B (signal peptide peptidase like 2B)
- YIPF4 (Yip1 domain family member 4)
- N4BP2L2 (NEDD4 binding protein 2 like 2)
- OTOR (otoraplin)
- BCL2L11 (BCL2 like 11)
- PDZK1 (PDZ domain containing 1)
- IKZF4 (IKAROS family zinc finger 4)
- PPP1R7 (protein phosphatase 1 regulatory subunit 7)
- ACO2 (aconitase 2)
- SNTB1 (syntrophin beta 1)
- ZSCAN2 (zinc finger and SCAN domain containing 2)
- CLCN1 (chloride voltage-gated channel 1)
- PTGER3 (prostaglandin E receptor 3)
- TRIM25 (tripartite motif containing 25)
- MUC5AC (mucin 5AC, oligomeric mucus/gel-forming)
- DENND2A (DENN domain containing 2A)
- SLC35E2A (solute carrier family 35 member E2A (pseudogene))
- TACC1 (transforming acidic coiled-coil containing protein 1)
- ACE (angiotensin I converting enzyme)
- ATXN2L (ataxin 2 like)
- RALGAPA1 (Ral GTPase activating protein catalytic subunit alpha 1)
- OR7A5 (olfactory receptor family 7 subfamily A member 5)
- IHH (Indian hedgehog signaling molecule)
- STUM (stum, mechanosensory transduction mediator homolog)
- NIPAL3 (NIPA like domain containing 3)
- B3GNT4 (UDP-GlcNAc:betaGal beta-1,3-N-acetylglucosaminyltransferase 4)
- KLHL22 (kelch like family member 22)
- ADAM22 (ADAM metallopeptidase domain 22)
- BMP8A (bone morphogenetic protein 8a)
- HROB (homologous recombination factor with OB-fold)
- OR7A10 (olfactory receptor family 7 subfamily A member 10)
- PKD2L2 (polycystin 2 like 2, transient receptor potential cation channel)
- SARM1 (sterile alpha and TIR motif containing 1)
- GJA8 (gap junction protein alpha 8)
- ZNF384 (zinc finger protein 384)
- TAPBPL (TAP binding protein like)
- ZZEF1 (zinc finger ZZ-type and EF-hand domain containing 1)
- IRF2BP1 (interferon regulatory factor 2 binding protein 1)
- PAX2 (paired box 2)
- DKK3 (dickkopf Wnt signaling pathway inhibitor 3)
- N4BP2L2-IT2 (N4BPL2 intronic transcript 2)
- NUP188 (nucleoporin 188)
- XCL1 (X-C motif chemokine ligand 1)
- GPR85 (G protein-coupled receptor 85)
- LRP2 (LDL receptor related protein 2)
- SLC6A20 (solute carrier family 6 member 20)
- SPHK2 (sphingosine kinase 2)
- AHSP (alpha hemoglobin stabilizing protein)
- PTPN22 (protein tyrosine phosphatase non-receptor type 22)
- KCNE1 (potassium voltage-gated channel subfamily E regulatory subunit 1)
- CCL13 (C-C motif chemokine ligand 13)
- DCSTAMP (dendrocyte expressed seven transmembrane protein)
- UCP1 (uncoupling protein 1)
- ALDOAP2 (ALDOA pseudogene 2)
- SRGAP3 (SLIT-ROBO Rho GTPase activating protein 3)
- CRISP1 (cysteine rich secretory protein 1)
- FUT7 (fucosyltransferase 7)
- ELSPBP1 (epididymal sperm binding protein 1)
- CYRIB (CYFIP related Rac1 interactor B)
- LTBP4 (latent transforming growth factor beta binding protein 4)
- ATP6V0A1 (ATPase H+ transporting V0 subunit a1)
- FSHB (follicle stimulating hormone subunit beta)
- KALRN (kalirin RhoGEF kinase)
- TAS2R1 (taste 2 receptor member 1)

Decreased expression (98):
LY96, ABTB2, TXK, PTK6, SLC18A2, ZNF391, ZC2HC1C, CNNM1, SCEL, ZCWPW1, H1-4, CLCN5, HERC3, FGF23, SLC12A9, ZNF286A, FLT4, RAD51B, SLC9A8, WDR62, PXMP4, BRINP2, PAX6, AFF4, DAGLA,
KLK7, RAB40A, HOXC8, SULT1B1, EFNA3, JADE1, NCS1, DMTN, WFDC2, GABBR1, TRMT2B, NOL10, TBC1D8B, ALPK1, CTSF, TESPA1, SLC9A2, VGF, CIAO3, ZNF264, TFAP4, VPS50, SEMA4D, SLC68A1, SYNGR3,
PDE6B, SRD5A3, TTLL1, ITK, DRC9, ATG16L1, ASPSCR1, C1orf21, NYNRIN, YY2, TNNI3, SERPINB2, P2RY6, HOOK1, LHPP, PMCHL1, PACS1, ZNF197, SENP7, SLC5A5, STAG3L1, TENT5A, KLHL27, NPR3, METTL8,
MEIS1, CENPQ, NBEAL2, ZNF141, PKD1L1-AS1, USB1, BTC, OPRPN, DYNC1I1, THBS3, TRDMT1, CENPO, ADTRP, GRAMD1C, NPHS2, ZBTB6, HDAC9, TRAPPC13, PIGL, ZNF276, NKX3-2, FRS3, FAAP24

Gene list: diloxanide-6679
